Gene list: Thioguanine-24 mg/kg in Corn Oil-Rat-Kidney-1d
Species: Rattus norvegicus
Database: Enrichr library DrugMatrix
Set type: genes differentially expressed in rat or human cells and tissues after a compound
Resource: https://ntp.niehs.nih.gov/drugmatrix/

Up-regulated or higher (297):
Cldn7, Slc2a5, Tfrc, Cpq, Rps8, Sertad1, Wdr12, Sult1c2a, Tmem205, Acss2, Sdf2l1, Aadat, Septin2, Barhl1, Pyroxd2, Bzw1, LOC120101643, Ak4, Gbe1, Ivd, Aldh6a1, Psat1, Ankrd13c, Zbtb7a, Mgat4b,
Olig1, Rab5if, Cyb5a, Fabp1, Dcn, Anp32a, Tdrd7, Atp5f1c, Slc25a10, Atp6v1h, Hp, Arf4, Calb1, Cisd1, Rab11b, Wbp2, Mettl3, Rab21, Mrps7, Sephs1, Ldhb, Cstb, Tln2, Mrpl28, Gsta2,
Cdc50b, Akr1b1, Hadh, Hnrnpa1, Slc37a4, Rbbp7, Rab11fip5, Sfr1, Slc7a7, Cd74, LOC690109, Cltc, Prpsap2, Gclc, RT1-Da, Ovca2, Dus1l, Puf60, Selenoh, Rbp1, Pxmp2, Slc7a9, Ppcs, Nfe2l2, Mmp2,
Atp1b1, Smad4, LOC302085, Ccni, Pxmp4, Alb, Msrb1, Plekhb2, Retsat, Sccpdh, Ranbp9, Pck1, Pnp, Perp, Hif1a, Dpp7, Ctsh, Egf, Immt, RGD1565889, Tmem167b, Abhd17c, Tpt1, Mtarc1, Ipmk,
Uba2, Mgst1, Fam120a, Tsen34, Secisbp2l, Umod, Slc38a2, Eif2s2, Chpt1, Vps51, Rraga, Xylb, Rdh16, Vwf, Sorbs1, Wdr1, Eci3, Fbxo9, Decr1, Rnf19a, Glyatl2, Ppm1b, Dnaja2, C10h5orf15, Ezr,
Klf9, Terf2ip, Adhfe1, Sub1, Pnpla2, Laptm4b, Nedd4l, Fmo1, Emc3, Cpt1a, Fam20c, Btf3, Slc30a9, Glul, Rbm3, Plod2, Tomm20, Fbxo22, Rps20, Cnn3, Nptn, Tmem252, Jade1, Ehhadh, Mgp,
Pah, Rnps1, Rtl8a, Zfx, Gatm, Selenop, Atp5f1a, Snw1, Ube2r2, Lage3, Etfb, Tollip, Serp1, Cth, Ammecr1l, Rida, Clcnka, Zfyve21, Adi1, Guk1, Tmed2, Slc6a8, Pcbp1, Vps29, Rad23b,
Uso1, Tmbim6, Canx, Sox18, Nr0b2, Chchd4, Ggh, Dusp2, Cox5a, Apoa1, Slc38a3, Usf2, Sult1e1, Dync1i2, Psmb4, Tns1, Slco4a1, Creg1, Sdcbp, Rhoa, Inpp4b, Mtch2, Dazap1, Atp6ap2, Pttg1ip,
Slc7a12, Ndfip1, Pecr, Tceal8, Fbl, Auh, Popdc2, Sypl1, Itm2c, Col6a3, Fkbp5, Hnrnpf, Adh1c, Cand1, Sap30bp, Kmo, Anpep, Txndc12, Mapk6, Aldh3a2, Cxcl12, Ctsl, Kansl3, Gpm6a, Ubl3,
Slc4a4, Arhgap27, Sult1a1, Adora3, Nudt4, Cltrn, Kcna2, Eif5, Suclg1, Cdh1, Herpud1, Acaa2, Abtb2, Ube2b, Pdk2, Hmgb1, Abhd14a, Serpina3c, Sdhd, Cdc50a, Apoc1, Cubn, Dpp4, Acyp1, Wwc2,
Tmt1a, Nat8f3, Txnip, Akr7a3, Fundc1, Arl8b, Wsb2, Hmgn1, Tsc22d3, Gpha2, Hibadh, Lamtor2, Uqcrc2, Retreg1, Tgoln2, Ctsd, Gal, Minpp1, Acta2, Nlgn2, Cdo1, G3bp2, Zfp36l1, Pole4, Pon2,
S100a4, Cyp1a1, Eps8, Hnrnpk, Mrfap1, Itgb1, Ppp1r1b, Bri3, Snx5, Kdelr1, Pbld1, Purb, Rps17, Rpl6, Farsb, Ppp2ca, Pgap6, Mrps35, Rrp7a, Nr1d2, Dhtkd1, Fth1

Down-regulated or lower (303):
Defb1, St3gal6, Ndufb10, Tln1, Itpa, Hsd17b1, Pdia3, Pacc1, Pnrc1, Slc6a18, Psmb7, Rps6, Khk, Sae1, Odc1, Comt, Slc22a12, Tmem14c, Eef2, Rhoc, Ddc, Slc35b4, Osgin1, Fxyd2, Ndufs2,
Glmp, Samm50, Chd1l, Ybx1, Rbpms2, Fahd2a, Kank1, Rpl10, Abhd14b, Slc22a18, Grpel1, Mrps23, Mpc1, Ehd1, Mrpl15, RGD1564906, Clcn1, Polr2g, Hbs1l, Stmn1, Mcee, Sar1b, C18h18orf32, Tmem97, Tff3,
Bkgd, Slc16a1, Slc19a1, Ak3, Nme2, Tagln2, Bckdhb, Ndufv2, Ugdh, Txn1, Psmb3, Inmt, Msmo1, Cyp2c11, Lamp1, Rufy3, Cela1, Coro1b, Mcrip2, Acaa1b, Tmem256, Dmac1, Cope, Mrps25, Fam98a,
Dcxr, Ints14, Dao, Rpl23, Mrps24, Tprg1l, Trim35, Dynll1, Mrpl53, Dek, Bex3, Ahcy, Cops4, Sert1, Pgam1, Ipo7, Bmal1, Actl6a, Cox7b, Nrep, Cmbl, Srsf5, Ces1c, Osbpl9, Gstp1,
Rpl10a, Vps25, Ndufa5, Hand1, Calm2, Ap2m1, Sat2, Acsm2, Calm3, Camk1, Kgd4, Tmlhe, Folr1, Atp5pb, Tcp1, Cmc1, Hao2, Alas2, Thnsl2, Phb2, RGD1561181, Lrp2, Lamtor1, Ldhal1, Kifc1,
Scnm1, Ldha, Ranbp1, Glod5, Fahd1, Ddx6, Fmc1, Sparc, Mtarc2, Dnpep, Pkig, Papss1, Dph3, Nedd8, Med1, Bola3, Rack1, Nsa2, Mrps33, Nomo1, Rpl39, Atp5mc1, LOC682217, Vps36, Haao,
Mbd3, G6pc1, Hnrnpm, Wfdc2, Rpl32, Ethe1, Slc17a5, Furin, Tmem80, Ppp1cc, Zeb1, Dusp11, Idh3g, Ccdc12, Maf, Sod1, Crtap, Mrpl16, Prdx2, Ubr4, Tram1, Cdc42, Apoe, Fuom, Dnajc15,
Cdk1, Vapb, Acy1, Anxa5, S100a16, Rheb, Ndrg1, G0s2, Cyp4a8, Psma4, Fbln5, Add3, Dusp3, Igfbp5, Galnt11, Rpl12, C5h1orf210, Hmga2, Hspe1, Anxa1, Fbxw5, Hnmt, Dhrs11, Med25, Gadd45a,
Rab17, Mrpl17, Dram2, Trappc2, Enpep, Gc, Slc25a3, Psph, Erp29, Tarbp2, Pank4, Rbm8a, Spp1, Nf1, Dapk1, Mesd, Msl2, Tubb4b, Vdac2, Sostdc1, Cmpk1, Npc2, Araf, Tsen15, Tst,
Klc1, RGD1565157, Tacr1, LOC103690178, Baz1b, Lrpap1, H1f0, Acot9, Cx3cl1, Fh, Pdzk1ip1, Pccb, Prodh2, Pfdn1, Tbca, Rps19, Acadm, Fam32a, Pabir1, Marcks, Micos10, Atp5mc2, Col4a1, Slc22a2, Gchfr,
Flna, Gpx3, Tyrobp, Zfp219, Rarres2, Rab29, Atp5mc3, Espn, Plpp3, Capn1, Cdhr5, Urah, Pfdn5, Coprs, Atp6v1c1, Tuba1b, Nid2, Psmc1, Rnaset2, Macrod1, Gamt, Rps15, Bola1, Cox7a2l, Rab11a,
Rpsa, Avpr2, Akr1a1, Hspa5, Nedd4, Pitpnb, Ndufb5, Bsg, Ndufb8, Cxxc5, Rufy1, Prph, Ppa1, Psme1, Ppif, Epcam, Ltap1, Sumo3, Sf3b2, Cbx6, Atp5po, Tagln, Hspa8, Pts, Hexa,
Trappc2l, Slc3a1, Fn3k
